Organism: Homo sapiens
Source: Harmonizome dataset Tahoe Therapeutics Tahoe 100M Perturbation Atlas
Set type: drug perturbation
Association: gene-drug perturbation associations by differential expression of gene following drug perturbation
Measurement: gene expression by RNA-seq

Increased expression (100):
AKAP12 MYH9 SERPINE1 EEF1A1 RPS6 TIMP1 DSPP TRIO VEGFA HIVEP2 HMGA2 DST FTL PABPC1 GOLGB1 GOLGA4 HSP90AA1 P4HB HSPA8 RUNX1 KTN1 ITGA2 COL1A2 TTC3 NFAT5
CEMIP EIF3A SAMD4A MSN LRRFIP1 TIMP2 RPL35A ERBIN APLP2 ITGB1 PRELID2 AHNAK IMMP2L RPL19 RPL23 HERC4 SETD5 EXT1 MACF1 ARIH1 RPL12 PKM SRRM2 UBC INTS6
MCL1 RPL3 PDIA6 COL6A1 PPFIBP1 RPL37A EEF1G ANKRD11 TMF1 NPM1 BNIP3 SIPA1L1 RPL31 HELZ PTK2 ASH1L FMNL2 HSP90B1 TPM3 VCL PDLIM5 HNRNPU AKAP9 SFTPA2 GBE1
RPLP1 HSP90AB1 SPARC DCBLD2 SPTBN1 SLC38A2 BOD1L1 PPIB HSPA9 CCDC88A RPS29 PALM2AKAP2 CLIC4 EFNA5 KDM2A RPL11 EEF2 HNRNPA1 FN1 RPS16 IGF2BP2 SMARCC1 KDM5B MAML2 GLS2

Decreased expression (100):
ABI3BP VIM PRKG1 HSPA5 NALF1 OXR1 ADAMTS12 PITPNC1 CXCL8 MMP1 GLIS3 ADGRB3 MMAB TM4SF1 TFPI MT2A COL6A2 ZEB1 ARHGAP21 COL4A2 CDH13 TFPI2 DIAPH2 OSMR SOD2
CCDC102B ITGA1 COL1A1 SEMA5A EFCAB13 ATP13A3 PDE8A SAMD3 TRAM2 TPT1 TNFAIP3 PMAIP1 ARHGAP24 CALM1 PCBP3 PTGS2 LTBP1 GAPDH DLC1 RFX8 PAPPA ERO1A F3 ITPR1 NCKAP5
KIAA1549L PDE4B UACA GREM1 PRSS23 SIPA1L3 PLPP3 RAI14 SGIP1 RASAL2 PDE3A EIF1 PDGFRB COL5A1 TMSB10 PRRX1 FSTL1 FAM13A AFF3 HLA-E GANAB COL8A1 FBN1 STXBP5 TMEM158
ARHGAP10 AP3B1 MMP12 INSIG1 ARL6IP1 SRGN KDM3A KCNE4 TMEM263 THBS2 CANX LOX EHD2 ARF1 STARD13 BZW1 RPS6KC1 DDR2 CAVIN1 NECTIN3 TMSB4X NFKBIZ COL6A3 H3-3B SEC24D

Gene list: Pasireotide (acetate)_hTERT-HPNE
Pasireotide (acetate) perturbation in hTERT-HPNE cell line (Tahoe Therapeutics)
